Gene list: CPC016 MCF7 24H-gr 55562 dihydrochloride-10.0
Species: Homo sapiens
Database: Enrichr library LINCS L1000 Chem Pert
Set type: genes differentially expressed after treatment with a drug or compound
Resource: https://clue.io/

Up-regulated or higher (50):
ABI2, AKR1C3, ALDH18A1, ALDH7A1, ALG12, AOX1, AP1S1, BHLHE40, CAPG, CAPRIN1, CCDC144A, CCND2, CDC20, COIL, CYP39A1, DCPH1, DMPK, DSG2, EI24, ENDOU, ETV2, FUBP1, GRIK1, GYS1, IDH3G,
IL22RA1, ITGA4, LHCGR, MAGOHB, MIA2, NAXD, NPAS2, ODR4, PAGR1, PNP, PPP2R5B, PRR14, PSG3, RAB11FIP2, RAD50, RELB, RTN3, SLC30A3, TAF1A, TCF20, TRPM3, YME1L1, ZNF629, ZWILCH, ZWINT

Down-regulated or lower (14):
ADRB3, BLK, C11ORF48, CCHCR1, CCNC, CDHR1, CENPM, CUL9, DAXX, ERLIN1, GORASP2, NALF2, RETREG2, TOX4
